Gene set: CPC006 SKM1 6H-BRD-K17140735-11.1
Species: Homo sapiens
Database: Enrichr library LINCS L1000 Chem Pert
Set type: genes differentially expressed after treatment with a drug or compound
Resource: https://clue.io/

Up-regulated or higher (95):
- L1CAM (L1 cell adhesion molecule)
- OPRM1 (opioid receptor mu 1)
- ERAP1 (endoplasmic reticulum aminopeptidase 1)
- PTPRF (protein tyrosine phosphatase receptor type F)
- ACOX1 (acyl-CoA oxidase 1)
- NTRK2 (neurotrophic receptor tyrosine kinase 2)
- CTBP2 (C-terminal binding protein 2)
- DAP (death associated protein)
- TAFAZZIN (tafazzin, phospholipid-lysophospholipid transacylase)
- ENSA (endosulfine alpha)
- ATP6V0E2 (ATPase H+ transporting V0 subunit e2)
- EPM2A (EPM2A glucan phosphatase, laforin)
- EP300 (EP300 lysine acetyltransferase)
- AVP (arginine vasopressin)
- HEBP1 (heme binding protein 1)
- IFT122 (intraflagellar transport 122)
- DPT (dermatopontin)
- LAMB4 (laminin subunit beta 4)
- PGAM1 (phosphoglycerate mutase 1)
- CDHR1 (cadherin related family member 1)
- MIA2 (MIA SH3 domain ER export factor 2)
- IFNAR1 (interferon alpha and beta receptor subunit 1)
- AKT2 (AKT serine/threonine kinase 2)
- CLN3 (CLN3 lysosomal/endosomal transmembrane protein, battenin)
- WWOX (WW domain containing oxidoreductase)
- TRIM13 (tripartite motif containing 13)
- QARS
- ADH5 (alcohol dehydrogenase 5 (class III), chi polypeptide)
- CALU (calumenin)
- ANKRA2 (ankyrin repeat family A member 2)
- CD81 (CD81 molecule)
- GAL (galanin and GMAP prepropeptide)
- RNF34 (ring finger protein 34)
- EIF1AX (eukaryotic translation initiation factor 1A X-linked)
- CEP68 (centrosomal protein 68)
- PLEKHH3 (pleckstrin homology, MyTH4 and FERM domain containing H3)
- CLDN18 (claudin 18)
- KIAA0319 (KIAA0319)
- CACNG5 (calcium voltage-gated channel auxiliary subunit gamma 5)
- DCTD (dCMP deaminase)
- PKP3 (plakophilin 3)
- DDX18 (DEAD-box helicase 18)
- USP22 (ubiquitin specific peptidase 22)
- AMZ2 (archaelysin family metallopeptidase 2)
- ABAT (4-aminobutyrate aminotransferase)
- SMC1A (structural maintenance of chromosomes 1A)
- EDA (ectodysplasin A)
- NOX4 (NADPH oxidase 4)
- C1QB (complement C1q B chain)
- SPR (sepiapterin reductase)
- ALPG (alkaline phosphatase, germ cell)
- PTPN1 (protein tyrosine phosphatase non-receptor type 1)
- CAP2 (cyclase associated actin cytoskeleton regulatory protein 2)
- HTR5A (5-hydroxytryptamine receptor 5A)
- ERLIN1 (ER lipid raft associated 1)
- HEMK1 (HemK methyltransferase 1, mitochondrial release factors N(5)-glutamine)
- HERC4 (HECT and RLD domain containing E3 ubiquitin protein ligase 4)
- NOTCH1 (notch receptor 1)
- SYNE2 (spectrin repeat containing nuclear envelope protein 2)
- HLTF (helicase like transcription factor)
- AAGAB (alpha and gamma adaptin binding protein)
- KIAA0753 (KIAA0753)
- ARID5B (AT-rich interaction domain 5B)
- HAVCR1 (hepatitis A virus cellular receptor 1)
- ITGA2 (integrin subunit alpha 2)
- ERVMER34-1 (endogenous retrovirus group MER34 member 1, envelope)
- TJAP1 (tight junction associated protein 1)
- HNRNPH2 (heterogeneous nuclear ribonucleoprotein H2)
- AKR1A1 (aldo-keto reductase family 1 member A1)
- CEP57 (centrosomal protein 57)
- ANKRD12 (ankyrin repeat domain 12)
- LDB3 (LIM domain binding 3)
- PLXDC1 (plexin domain containing 1)
- IL13RA1 (interleukin 13 receptor subunit alpha 1)
- TMT1A (thiol methyltransferase 1A)
- CDC20 (cell division cycle 20)
- ABCC6 (ATP binding cassette subfamily C member 6)
- APOOL (apolipoprotein O like)
- CASKIN2 (CASK interacting protein 2)
- SYK (spleen associated tyrosine kinase)
- PTK2B (protein tyrosine kinase 2 beta)
- DICER1 (dicer 1, ribonuclease III)
- IDUA (alpha-L-iduronidase)
- TNK2 (tyrosine kinase non receptor 2)
- GALNT3 (polypeptide N-acetylgalactosaminyltransferase 3)
- ACTG1 (actin gamma 1)
- PID1 (phosphotyrosine interaction domain containing 1)
- ALDH1L1 (aldehyde dehydrogenase 1 family member L1)
- MYLK (myosin light chain kinase)
- TMEM258 (transmembrane protein 258)
- ADAM28 (ADAM metallopeptidase domain 28)
- SLC26A1 (solute carrier family 26 member 1)
- PRKAR1B (protein kinase cAMP-dependent type I regulatory subunit beta)
- DSG2 (desmoglein 2)
- KIR3DL1 (killer cell immunoglobulin like receptor, three Ig domains and long cytoplasmic tail 1)

Down-regulated or lower (66):
- ABHD2 (abhydrolase domain containing 2, acylglycerol lipase)
- ABLIM1 (actin binding LIM protein 1)
- ADGRE5 (adhesion G protein-coupled receptor E5)
- ADRB1 (adrenoceptor beta 1)
- ALDOA (aldolase, fructose-bisphosphate A)
- AP3S2 (adaptor related protein complex 3 subunit sigma 2)
- APOC2 (apolipoprotein C2)
- ARF1 (ARF GTPase 1)
- ARNT (aryl hydrocarbon receptor nuclear translocator)
- ASCL1 (achaete-scute family bHLH transcription factor 1)
- BLTP2 (bridge-like lipid transfer protein family member 2)
- BMAL1 (basic helix-loop-helix ARNT like 1)
- C2 (complement C2)
- CABIN1 (calcineurin binding protein 1)
- CD7 (CD7 molecule)
- CEP135 (centrosomal protein 135)
- CHI3L2 (chitinase 3 like 2)
- CLEC1B (C-type lectin domain family 1 member B)
- CLTB (clathrin light chain B)
- CNNM1 (cyclin and CBS domain divalent metal cation transport mediator 1)
- CNOT4 (CCR4-NOT transcription complex subunit 4)
- CNOT6 (CCR4-NOT transcription complex subunit 6)
- COBLL1 (cordon-bleu WH2 repeat protein like 1)
- COL6A1 (collagen type VI alpha 1 chain)
- CSGALNACT2 (chondroitin sulfate N-acetylgalactosaminyltransferase 2)
- DAXX (death domain associated protein)
- DHDDS (dehydrodolichyl diphosphate synthase subunit)
- DKC1 (dyskerin pseudouridine synthase 1)
- DNAJB1 (DnaJ heat shock protein family (Hsp40) member B1)
- DPP6 (dipeptidyl peptidase like 6)
- DRP2 (dystrophin related protein 2)
- DTNA (dystrobrevin alpha)
- EAF2 (ELL associated factor 2)
- EFCAB14 (EF-hand calcium binding domain 14)
- EPO (erythropoietin)
- ETF1 (eukaryotic translation termination factor 1)
- FAM13A (family with sequence similarity 13 member A)
- FPR1 (formyl peptide receptor 1)
- GALR3 (galanin receptor 3)
- GH1 (growth hormone 1)
- GNAI1 (G protein subunit alpha i1)
- HCN2 (hyperpolarization activated cyclic nucleotide gated potassium and sodium channel 2)
- HDAC6 (histone deacetylase 6)
- HGFAC (HGF activator)
- ICAM3 (intercellular adhesion molecule 3)
- IGF2R (insulin like growth factor 2 receptor)
- IGFBP1 (insulin like growth factor binding protein 1)
- IGFBP2 (insulin like growth factor binding protein 2)
- INSIG1 (insulin induced gene 1)
- ITSN1 (intersectin 1)
- MRPL19 (mitochondrial ribosomal protein L19)
- NIPSNAP2 (nipsnap homolog 2)
- NPRL3 (NPR3 like, GATOR1 complex subunit)
- PIN1 (peptidylprolyl cis/trans isomerase, NIMA-interacting 1)
- PLOD3 (procollagen-lysine,2-oxoglutarate 5-dioxygenase 3)
- PSMG1 (proteasome assembly chaperone 1)
- RXYLT1 (ribitol xylosyltransferase 1)
- SHLD2 (shieldin complex subunit 2)
- SINHCAF (SIN3-HDAC complex associated factor)
- SMNDC1 (survival motor neuron domain containing 1)
- SOS2 (SOS Ras/Rho guanine nucleotide exchange factor 2)
- TNIP1 (TNFAIP3 interacting protein 1)
- TRMT13 (tRNA methyltransferase 13)
- ZNF821 (zinc finger protein 821)
- ZNF83 (zinc finger protein 83)
- ZNF862 (zinc finger protein 862)
